Gene list: Nfe2l2 KO mouse GSE18344 sample 1263
Species: Mus musculus
Database: Enrichr library Gene Perturbations from GEO
Study: GSE18344
Set type: genes differentially expressed after knockdown, knockout, mutation or overexpression of the named gene
Resource: http://www.ncbi.nlm.nih.gov/geo/

Up-regulated or higher (306):
Neb, Dcstamp, Cyp2e1, Crct1, Decr2, Lefty1, Spin4, Reg3g, F630007L15Rik, Itih5, Teddm3, Vars1, GM19270, Krt5, Ciart, Folr2, Slc27a3, Paqr3, Prdm8, C79242, LOC100505027, Cx3cr1, Hspb7, Cdh16, Plk1,
1110002E22Rik, H2-Q8, Tmem182, Serpinb12, Golm2, Ctse, Cthrc1, Ccl19, Myoz2, Negr1, Lce1i, Sprr3, Sln, Ndrg4, 2610005L07Rik, Mybpc3, Serpina10, Gfpt2, Lce3a, Dapl1, Aspa, Dcaf17, Tex11, Amhr2, Myl3,
Aurkb, Lamc3, Gm6756, Tm4sf5, D730035F11Rik, Dmbt1, 6720475J19Rik, Hba-a1, Lbp, BB144871, Cd99, 9530086O07Rik, Scara3, Dhrs7c, Lce1a1, Tmem132d, Krtdap, Myot, Mybphl, Prg4, Cysrt1, Elovl6, Lce1a2, Xlr3b, 0710001D07Rik,
Per3, Kprp, Gm11346, Klra22, Ptprg, Krt4, Nrn1, Plin4, Prep, Spink5, Krt15, 6820431F20Rik, Dhcr24, Dsc1, Pygm, D15Wsu126e, Anxa9, Adipoq, Gm94, 2610524H06Rik, Hepacam, Cers3, Glycam1, Timeless, Sybu,
Tnnt2, Dgat2, Ildr2, Eno3, Zfp626, Nectin3, Ncmap, Tafa1, Rgs16, Unc5b, Isoc2b, Fam25a, Lce1c, Nppa, Krt13, Scn3b, Lmod2, 9530082P21Rik, Txlnb, Sprr2a1, H2-Q2, Spc24, Thrsp, Calml3, Timp1,
Rpl7l1, Ccl7, Bpifa1, Elovl7, Sp5, Tmem45a2, Cenpi, Nudt17, Rbm45, Ccn3, Pgf, Ermardl1, Cd109, Myh8, Myl4, Ryr2, Per2, Smpx, Retn, Cfd, Arsk, Pgam2, Gm11545, Serpinb3c, Ighv1-72,
A430108E01RIK, Dbp, Mesp2, Tnnt3, Prg2, Slc47a1, Gm19990, Ttn, Psrc1, Fam167b, Adi1, Cdkn1a, Haspin, Cdhr1, H2-DMb2, Bpifb1, Klk8, Tgm1, Hbb-b1, Alpk2, Lum, Gm2590, D17H6S56E-5, Asprv1, Alkbh2,
Gucy1a1, Acta1, Psapl1, Gm3893, Ca3, Scgb3a1, BC048546, St6galnac4, Lce1d, Tcap, Glo1, Pln, Fhod3, Sgcd, Ccnb1ip1, H19, Gdnf, Calm4, Tnnc2, Hspa1a, Hamp, B3gnt3, Kazald1, Fgf18, Mrs2,
Serpinb2, Spmip11, Vgll4, Trim63, Igk-V21, Sprr1a, Pdk4, Gpr15lg, Alas2, Cmya5, Myom2, Tgm3, Cox6a2, Serpinb3a, Gm8221, Rgs5, Ldb3, Mrap2, Ptgs1, Dctn4, Pla2g4f, Cdh2, Uchl1, Melk, Myh6,
Lce3f, Hspb6, GM2397, Ltf, Ckmt2, Tnni3, H2-Q7, Asb5, Klhl41, H2-Q6, Tmem71, Atp2a1, Lgals7, Apobec2, Serpinb11, Wfdc18, Lce1b, Myl1, Rflna, Fads2b, Slc37a2, Zfp979, Lce3c, Mb, Srl,
Kntc1, Mylpf, Me3, Mybpc2, A4galt, Tnnc1, Mylk3, Baiap2l1, Tnfrsf12a, Tff2, Cox7a1, Ncr1, Cap2, Myl7, Ccl12, Popdc2, C80889, Il6, Defb4, D4Ertd76e, Tex15, Cnfn, Fabp3, Obscn, Hpgds,
Trim54, Ankrd1, Tubb2a-ps2, Tk1, Gm14226, Mt4, Rbm20, Actn2, Tmem45b, Pkp1, Raet1a, Tnfsf9, Lypd5, Bglap2, Spdl1, Cox8b, Loricrin, H2-Eb1, Sirpb1a, Ckap2, Myh1, Csta1, Krt78, Gm19439, Ccl2,
Csrp3, Myom1, Rad51, Mirt1, Ckm, Krtap17-1

Down-regulated or lower (293):
1700088E04Rik, 2010109K09Rik, 2310001H17Rik, 2310034G01Rik, 2610507I01Rik, 2900001G08Rik, 3110045A19Rik, 4833441D16Rik, 4930518I15Rik, 4930588G05Rik, 5430414B12Rik, Grp, 6820408C15Rik, 9130015G15Rik, 9130221J17Rik, 9530053H05Rik, A430027H14Rik, A430108G06Rik, Abcc3, Abhd1, Acox2, Acsm1, Adgb, Agr3, AI605517,
AK129341, Ak7, Akap14, Akr1b8, Akr1e1, Aldh1a7, Mak, Ang4, Ang3, Anxa8, Aox1, Aox3, Aplnr, Arsj, AU015536, AU017263, AU040972, AY512938, B230214O09Rik, Bbof1, BC018473, BC046401, Bex2, Bmpr1b, Bnipl,
Cabcoco1, Calcr, Camp, Capsl, Ccdc122, Ccdc181, Ccdc40, Cckar, Ccl11, Ccl20, Cd177, Cdhr3, Ceacam10, Cep70, Cercam, Ces1e, Ces1f, Ces1g, Cfap126, Cfap141, Cfap144, Cfap161, Cfap184, Cfap263, Cfap276,
Cfap299, Cfap45, Cfap52, Cfap53, Cfap65, Cfap90, Cfap95, Chchd10, Clca1, Cldn10, Clec1b, Clec4d, Clec4e, Clec4n, Clic6, Creg1, Crispld2, Csf3r, Ctxn1, Cwc22, Cxcl13, Cxcl17, Cxcl5, Cxcr6, Cyp1b1,
Cyp26b1, Cyp2a5, Cyp2s1, Cytl1, D830026I12Rik, Dcdc2a, Ddt, Depp1, Derl3, Deup1, Dnaaf11, Dnah11, Dnah6, Dnai3, Dnajb13, Dnali1, Drc12, Dydc2, Dynlrb2, Dynlt4, Eaf2, Efcab10, Efhc1, Elapor1, Elf5,
Enkur, Eno4, Fabp7, Fam171b, Fam216b, Fam47e, Fmo3, Foxj1, Fpr1, Frmpd2, Gdf15, Gdpd3, Gm11992, Gm19935, Gm32819, Gnb1, Golt1b, Gpx2, Gsta3, Gstm1, Gstm2, Gstt1, Gstt2, Gstt3, Gzmk,
H2-Q5, H2bc18, Hc, Hoatz, Hsf4, Ifi204, Igfbp2, Ighg, Ighg3, Igkc, Igkv19-93, Igkv4-55, Igkv6-14, Igkv6-20, Igkv8-30, Iglc2, Iqcg, Itpka, Iyd, Kcnj13, Klra16, Klra17, Klra7, Krt79, Liat1,
Liph, LOC100047957, LOC552901, LOC664787, Lrat, Lrguk, Lrrc18, Lrrc23, Lrrc26, Lrrc34, Lrrc36, Ly6d, Lypd2, Lyrm4, Lyve1, Meig1, Mela, Mir692-1, Mmp9, Mndal, Mns1, Morn2, Morn5, Mtcl2, Mycbpap,
Nek5, Nfe2l2, Ngp, Nme5, Nqo1, Odad2, Odad3, Odad4, Olfml2a, Orm1, Orm2, Osgin1, Padi4, Pdcd5-ps, Pdia2, Ggt1, Pierce1, Pierce2, Pih1d2, Pir, Pira2, Pla2g4b, Pon1, Ppbp, Ppil6,
Ppnr, Ppp1r36, Prr29, Ptgr1, Pxdc1, Reep6, Retnla, Rnf128, Rnf208, Rps4l, Rsph1, Rsph10b, Rsph4a, Sectm1a, Serpind1, SIGLEC5, Slc11a1, Slc16a12, Slc40a1, Slc4a4, Slc6a12, Slc7a11, Smim5, Sncg, Snhg11,
Sox2, Spa17, Spaca9, Spag6, Spmip6, Sptssb, Stab2, Stk33, Stmnd1, Susd2, Tekt1, Tekt4, Tex26, Tmem14c, Tmem212, Tmem232, Tmsb15l, Tnfaip2, Tnfrsf13c, Tnn, Togaram2, Tppp3, Trib3, Trim10, Trim12c,
Trim34a, Trim5, Tsacc, Tsnaxip1, Tspoap1, Ttc29, Ttc39a, Txnrd1, Ugt1a10, Uts2r, Vmn2r96, Vnn1, Wnk4, Xaf1, Xylb, Zfp40, Zmynd10, Zmynd12
